Organism: Homo sapiens
Source: Harmonizome dataset Tahoe Therapeutics Tahoe 100M Perturbation Atlas
Set type: drug perturbation
Association: gene-drug perturbation associations by differential expression of gene following drug perturbation
Measurement: gene expression by RNA-seq

Increased expression (100):
HSP90AB1, NPM1, HSP90AA1, HSP90B1, FXR1, USP53, RLF, ERO1A, BIRC6, OSBPL8, SLC7A11, TAOK1, SF3B2, GFPT1, ZCCHC7, PTGES3, CDK19, CNOT1, PDK4, GPBP1, SYT1, IGF2BP3, HSPB1, CALM2, SPAG9,
CSNK1A1, HNRNPA1, HNRNPU, HSPA5, MBD5, POTEF, HERC4, RBM26, AKAP12, ROBO1, EPRS1, KMT2E, HDGF, LARS1, ARID4B, MLLT10, ZSWIM6, HSPD1, TTC3, TFG, PICALM, PCBP2, KMT2C, SMG1, DIP2B,
TCEA1, LCORL, WAC, VAPA, RBPJ, SLC38A1, ERRFI1, PPP1R21, EEF1A1, DHX15, HELZ, DNAJA1, P4HA1, CAMKMT, SETD5, INTS6, PRKCI, SCD, HSPA8, KDM2A, LNPEP, KIF5B, ANXA1, HSPH1, KDM6A,
AKAP9, NOLC1, LAMC1, CCNY, ADAM9, PAPOLA, TMEM135, BCL6, LOC102724023, TAF1D, CHD7, MKLN1, KDM3A, CCT5, SYNE2, UBE2K, HSPA9, CHCHD3, DNAJC5, EIF4G1, NIPBL, PDE7A, FGFR1OP2, MLF1, S100A10

Decreased expression (100):
PDE4D, SEMA3A, TMSB10, VIM, NLGN1, MMP12, CELF2, DCBLD2, MTAP, ANKRD12, ITGB1, SMURF2, RPL35A, PCDH7, MYL12B, BCHE, ADGRG6, PDGFC, EDARADD, TENM3, MGAT4C, RPL26, RPS12, TMEM41B, POLR2A,
VCL, AREG, GAPDH, RPS8, RPS19, RPLP2, RTN4, NHSL1, ROBO2, ZNF217, RPL37A, TXNRD1, RPS27A, RAB7A, RPS21, RPL23, ERBB4, CNRIP1, RPL12, LMO7, MYL12A, SLC38A2, LRRTM4, NPC1, DLC1,
NCEH1, RPL9, NR5A2, NFE2L2, RPL34, ANKUB1, YAP1, JMJD1C, SMC4, TFPI, ANKRD28, RIMS2, RPL5, TAS2R14, ITGBL1, RAP1B, AXIN2, OLR1, RPL19, CMIP, SMURF1, TUBB6, IPO7, TNFRSF10B, KIF18B,
RBM25, HMGA1, TEAD1, RPLP1, TNPO1, RACK1, RPL37, AFG3L2, YBX3, NABP1, ATP5F1B, TIGAR, TPI1, NCAPD2, CUBN, DPYD, TGIF1, KLF6, RPL17-C18orf32, AHNAK, MYPN, FEZ2, DLGAP1, GNB4, TEAD4

Set: Bosentan (hydrate)_A-427
Bosentan (hydrate) perturbation in A-427 cell line (Tahoe Therapeutics)
